Organism: Homo sapiens
Source: Enrichr library LINCS L1000 Chem Pert
Set type: genes differentially expressed after treatment with a drug or compound
Resource: https://clue.io/

Up-regulated or higher (180):
ABCA7, ACTC1, AHCYL1, AKAP12, ALDH3B1, ALDOC, AMDHD2, ANXA6, APOD, ARHGAP29, ARL6IP5, ASPH, ATP6V1A, B4GALT5, BASP1, BLVRB, BTG1, CCNG2, CD24, CD47, CD55, CDA, CDIPT, CDKN1C, CEBPA,
CFD, CHST12, CIB1, CITED2, CLDN3, CLDN4, CLU, COL1A1, COL6A1, COL6A3, COLEC12, CORO1A, CP, CPVL, CSF1R, CSRP1, CTSA, CYFIP2, CYP1B1, DDAH2, DDIT4, DLK1, DNAJC12, DUSP1, EFNA1,
ENPP1, EPHA3, EPHX1, EVL, EXOSC4, FADS1, FADS3, FBLN1, FBLN5, FLNA, FOLR1, FOXO4, FUT8, FYB1, GALNT10, GDPD5, GLRX, GM2A, GNAI2, GRN, GSN, GULP1, H1-2, H2AC6, H2BC5,
HEBP1, HMOX1, IFI27, IFI30, IFI6, IFITM1, IGF2BP3, INSR, ISG15, JARID2, JPT1, KDM5B, LAMA5, LAMP2, LGALS1, LPCAT1, MAN2B1, MARCKSL1, METRN, MFAP2, MICB, MLLT11, MT1X, MVP, MXI1,
MXRA7, NDRG1, NEU1, NRN1, OSR2, PALLD, PBXIP1, PCDH9, PCOLCE, PCSK1N, PEG3, PFKM, PIK3R3, PLAU, PLIN2, POLD4, POR, PRAF2, PRF1, PRKCA, PRKCZ, PRSS8, PSAP, PTGDS, QPRT,
RAB11FIP1, RAB29, RABAC1, RHOB, RHOBTB3, RHOC, RHOF, RNASE2, RNASET2, RND3, RPS11, RRAS, RTN2, RTN3, S100A4, SAT1, SC5D, SCPEP1, SDC4, SH3BGRL3, SIX1, SLC67A1, SLC7A7, SMAD3, SNAI2,
SNN, SNX2, SPTSSA, SQSTM1, STAR, STC1, STOM, STX1A, SULT1A1, SULT1A2, SYT1, TAX1BP1, TBC1D9, TCF7L2, TFAP2B, TFPI, TIMP2, TLE1, TM7SF2, TMSB15A, TNNT1, TPP1, TRAK2, TWF2, TXNIP,
TXNRD1, VIM, WDTC1, WIPI1, YPEL5

Down-regulated or lower (118):
- ADI1 (acireductone dioxygenase 1)
- ALDH5A1 (aldehyde dehydrogenase 5 family member A1)
- ANP32B (acidic nuclear phosphoprotein 32 family member B)
- ARMCX5 (armadillo repeat containing X-linked 5)
- ATAD2 (ATPase family AAA domain containing 2)
- ATF5 (activating transcription factor 5)
- BDH1 (3-hydroxybutyrate dehydrogenase 1)
- BRCA1 (BRCA1 DNA repair associated)
- BTG3 (BTG anti-proliferation factor 3)
- C1QBP (complement C1q binding protein)
- C2CD5 (C2 calcium dependent domain containing 5)
- CBFB (core-binding factor subunit beta)
- CCNA2 (cyclin A2)
- CCND2 (cyclin D2)
- CD34 (CD34 molecule)
- CD58 (CD58 molecule)
- CDC45 (cell division cycle 45)
- CHIC2 (cysteine rich hydrophobic domain 2)
- COL4A6 (collagen type IV alpha 6 chain)
- COPS3 (COP9 signalosome subunit 3)
- COQ2 (coenzyme Q2, polyprenyltransferase)
- CPE (carboxypeptidase E)
- CXADR (CXADR cell adhesion molecule)
- CXCL14 (C-X-C motif chemokine ligand 14)
- DBF4 (DBF4-CDC7 kinase regulatory subunit)
- DCK (deoxycytidine kinase)
- DLC1 (DLC1 Rho GTPase activating protein)
- DNAJC9 (DnaJ heat shock protein family (Hsp40) member C9)
- DSCC1 (DNA replication and sister chromatid cohesion 1)
- DUT (deoxyuridine triphosphatase)
- EIF5 (eukaryotic translation initiation factor 5)
- ENPP2 (ectonucleotide pyrophosphatase/phosphodiesterase 2)
- EREG (epiregulin)
- EXOSC8 (exosome component 8)
- EZH2 (enhancer of zeste 2 polycomb repressive complex 2 subunit)
- FABP5 (fatty acid binding protein 5)
- FANCL (FA complementation group L)
- FEN1 (flap structure-specific endonuclease 1)
- FOXE1 (forkhead box E1)
- FOXM1 (forkhead box M1)
- GINS1 (GINS complex subunit 1)
- GINS2 (GINS complex subunit 2)
- GINS3 (GINS complex subunit 3)
- GPNMB (glycoprotein nmb)
- GRWD1 (glutamate rich WD repeat containing 1)
- GTPBP8 (GTP binding protein 8)
- GTSE1 (G2 and S-phase expressed 1)
- GUCY1A1 (guanylate cyclase 1 soluble subunit alpha 1)
- HELLS (helicase, lymphoid specific)
- HERPUD1 (homocysteine inducible ER protein with ubiquitin like domain 1)
- HMGB2 (high mobility group box 2)
- HOPX (HOP homeobox)
- HSPA8 (heat shock protein family A (Hsp70) member 8)
- IARS1 (isoleucyl-tRNA synthetase 1)
- ICAM3 (intercellular adhesion molecule 3)
- IGFBP7 (insulin like growth factor binding protein 7)
- JADE2 (jade family PHD finger 2)
- KANK1 (KN motif and ankyrin repeat domains 1)
- KCNJ15 (potassium inwardly rectifying channel subfamily J member 15)
- KLK10 (kallikrein related peptidase 10)
- KRT13 (keratin 13)
- KRT16 (keratin 16)
- KRT5 (keratin 5)
- KRT6A (keratin 6A)
- LMNB1 (lamin B1)
- MAD2L1 (mitotic arrest deficient 2 like 1)
- MAFF (MAF bZIP transcription factor F)
- MAOA (monoamine oxidase A)
- MCM3 (minichromosome maintenance complex component 3)
- MCM5 (minichromosome maintenance complex component 5)
- MED21 (mediator complex subunit 21)
- METTL1 (methyltransferase 1, tRNA methylguanosine)
- MTERF3 (mitochondrial transcription termination factor 3)
- MXRA5 (matrix remodeling associated 5)
- NCAPH (non-SMC condensin I complex subunit H)
- NNMT (nicotinamide N-methyltransferase)
- NPEPL1 (aminopeptidase like 1)
- NSMAF (neutral sphingomyelinase activation associated factor)
- NUP88 (nucleoporin 88)
- NXT1 (nuclear transport factor 2 like export factor 1)
- ODC1 (ornithine decarboxylase 1)
- PAICS (phosphoribosylaminoimidazole carboxylase and phosphoribosylaminoimidazolesuccinocarboxamide synthase)
- PARP2 (poly(ADP-ribose) polymerase 2)
- PCBD1 (pterin-4 alpha-carbinolamine dehydratase 1)
- PCNA (proliferating cell nuclear antigen)
- PELI1 (pellino E3 ubiquitin protein ligase 1)
- POLE2 (DNA polymerase epsilon 2, accessory subunit)
- PPIF (peptidylprolyl isomerase F)
- PTPRN2 (protein tyrosine phosphatase receptor type N2)
- PTPRZ1 (protein tyrosine phosphatase receptor type Z1)
- QDPR (quinoid dihydropteridine reductase)
- RAD51AP1 (RAD51 associated protein 1)
- RFC3 (replication factor C subunit 3)
- RGS5 (regulator of G protein signaling 5)
- RXYLT1 (ribitol xylosyltransferase 1)
- S100A2 (S100 calcium binding protein A2)
- SERPINA1 (serpin family A member 1)
- SERPINB13 (serpin family B member 13)
- SLC25A15 (solute carrier family 25 member 15)
- SMC2 (structural maintenance of chromosomes 2)
- SNRPB (small nuclear ribonucleoprotein polypeptides B and B1)
- SPCS3 (signal peptidase complex subunit 3)
- SPRR1A (small proline rich protein 1A)
- SPRR1B (small proline rich protein 1B)
- SPRR3 (small proline rich protein 3)
- SRSF7 (serine and arginine rich splicing factor 7)
- THBS1 (thrombospondin 1)
- TIMELESS (timeless circadian regulator)
- TIPIN (TIMELESS interacting protein)
- TLCD3A (TLC domain containing 3A)
- TMPO (thymopoietin)
- TNFAIP6 (TNF alpha induced protein 6)
- TP53 (tumor protein p53)
- TWF1 (twinfilin actin binding protein 1)
- TXNDC9 (thioredoxin domain containing 9)
- UAP1 (UDP-N-acetylglucosamine pyrophosphorylase 1)
- UGCG (UDP-glucose ceramide glucosyltransferase)
- VRK1 (VRK serine/threonine kinase 1)

Set: LJP008 MCF7 24H-pracinostat-1.11
